# AC-43-ZC52_1uM

Organism: Homo sapiens
Source: Harmonizome dataset NIBR DRUG-seq U2OS MoA Box Gene Expression Profiles
Set type: drug perturbation
Association: gene-drug perturbation associations by differential expression of gene following drug perturbation
Measurement: gene expression by RNA-seq

Dose=1uM, (R)-OH-N-propylnoraporphine, Dopamine D1 Receptor Ligands;Dopamine D3 Receptor Ligands;Dopamine D2 Receptor Ligands targeting DRD1, DRD2, DRD3 (Novartis, 10333842)

Increased expression (714):
CYP4F2, MT1E, MT2A, MT1X, CYP4F3, IRGM, TIMP1, STMN4, SLC25A21, GAST, ISG15, RPL3L, CLU, TMPRSS9, HBA2, JPT1, POLR2L, FAM89B, RPL28, PRDX1, EEF1D, CCDC85B, PHLDA2, ATP6V0B, MICA,
COX6A1, RPS18, PIKFYVE, TNFSF9, UPP1, NEFH, ATP1B2, AVPI1, RHOF, BLVRB, C11orf86, CKB, CPA4, GPX4, FTCD, SDC4, ASMTL, ELOB, DHRS2, MSRB1, TMEM205, RPS5, HPCAL1, LOC112694756, MMP10,
MYL12A, PLK3, SHD, IER2, VGF, RPL18, CSRP1, CDC20, CCN2, SQSTM1, UBA52, MAFF, RPS10, GNB1L, DNAI1, FLNC, IFI30, SLC18A3, TUSC2, SEPTIN12, ZNRD2, IER3, MT1H, ZNHIT1, TIMP2,
KLC3, CTSB, PLIN5, MT3, VKORC1, ACOT7, RPL8, NGFR, PNPLA2, TXNIP, IFT22, RPLP1, OAZ1, SMIM29, UBB, BCAS4, TUBB2A, RHOB, FSCN1, SYNGR2, RET, CALY, GSTP1, SERTAD1, RPLP2,
TTC9B, A1BG, BOLA2B, SERPINE1, CITED2, KRT17, SYP, ANTKMT, DNAJC12, PPM1J, AREG, KCNQ2, PLCD1, AAMDC, CARD19, GRN, FBXL15, SYT5, FXYD1, EGFL7, NANS, CSF3, TCN2, HDAC5, PRPH2,
MAPK8IP2, RPL36, GSN, GPRC5A, HLA-DMA, ATP5MC3, CBR1, CYTH4, ARL14, PCSK1N, BIRC3, DCXR, RPL19, SLC2A3, PPP1R35, UBL5, NAA38, MRPL13, RPL38, KRTAP2-3, MDH2, CCL20, CHPF, PLAUR, MMP1,
HS3ST6, HBA1, TUBB2B, REEP6, HMGA1, CREB3L4, THEM6, PPY, RPL37, CIAO2B, ATOX1, GCAT, GDE1, SF3B5, OXLD1, GABRD, CLTB, CIB1, GM2A, CGREF1, LRWD1, IL1A, MFGE8, PCDH1, CPLX2,
RPL35, S100A6, GRB2, UBE2S, ROGDI, MAP2K3, MFSD2B, TUBB4B, PRR20G, ATG101, ATP6V0D1, TACC1, POLR3H, DYNLL2, C11orf24, RPL36AL, RPL23, EFNA3, METRNL, COX4I1, MTSS1, DUSP18, DUSP5, SMOX, ACAA1,
EHBP1L1, SNRPD2, PIM3, ATP5F1D, HMOX2, CALN1, CRLF1, TAGLN3, NDUFA2, FHOD1, PRDX5, DEF8, CDPF1, MRPL41, PLIN3, ARL14EPL, CCND3, ENO2, EIF3L, TALDO1, PGP, TMEM256, MYEOV, SUN1, COL26A1,
CARHSP1, MAP3K14, RAB24, CHST8, TMEM120B, CYSRT1, NCAM1, MT1G, CRISPLD2, NDRG1, CD55, RHBDD2, FRMD8, COLEC11, RPL7A, MAFK, EZR, DUSP12, C19orf81, ETHE1, UBE2QL1, PRKCG, NQO2, RNF24, ARID5A,
SNX8, MKNK2, STX10, ARG2, EHD4, CHGA, LMTK3, KRTAP3-1, HMOX1, RELL2, MAX, FOS, HSPA1A, ABHD10, PPP1R3C, ZFP90, SOD2, TBCC, NDUFB10, CDC37, NOSIP, DALRD3, ADRM1, EMD, PCMT1,
CAMKV, SPSB2, HOXA5, SPRED2, PTGS1, PI3, COXFA4L3, POLR2F, ZNF669, HPCAL4, CYSTM1, DRAP1, POU2F2, GDF11, KIF19, TRMT112, PTRH1, RNF181, MAPT, UBE2L6, MPC2, SLC25A39, MRPL36, OAZ2, FXYD7,
RPL18A, BTBD17, OCEL1, ELOF1, PAQR4, BCL2L12, MAPK8IP1, DAGLB, CNFN, TEAD4, YIF1A, MEAK7, HLA-A, SYNJ2, PPP1R1A, OBSL1, GALK1, RNASEH2A, MAP1LC3B, STC1, ORMDL2, AKR1B15, DNAJB1, RSL24D1, DIRAS1,
PARP16, MFSD12, ABHD2, HES7, SPPL2A, ABTB1, SYN1, IQCE, CLEC11A, CLDN4, EHD1, ATF3, ARRB2, TUBA4A, LIN37, GDAP1L1, RPS2, EPHB6, RPL11, PTGES, HAP1, ATP8A2, EMC9, HLA-F, OSER1,
CD70, TMEM198, TXNDC17, SLC39A3, EPAS1, SLC25A4, ROPN1L, RPL27, SRXN1, CRYM, LSR, MRPL55, TPPP, RRAS, RPS28, DCTN3, ARFGAP1, GOLGA7B, TRIM9, SOWAHC, TGFB1, TCEA2, LMNA, SLC6A19, CHLSN,
IMPDH2, RPS16, AFTPH, YPEL3, DRC9, CCDC28B, LGALS3, YIF1B, TMEM184B, EIF4EBP2, HABP4, PRADC1, DSEL, PLEKHF1, PITPNM1, PUSL1, SIRT2, CXADR, PPP1R18, POLD4, SLC2A14, C1orf226, SCRT1, ANKRD1, CPT1C,
CPLX1, COX7C, PPP3CA, ALDH3A2, RMND1, ZNF114, PTPRH, PSMG3, PLEC, IMPA2, SLC17A7, RPS21, FBL, EFHD2, KCNN1, MAP1LC3B2, DNAH3, SFTPA2, PINK1, ACTN2, C1QL1, NAA10, EREG, GPAA1, CXXC1,
SHB, MYL12B, SLC66A2, CAMSAP3, LRRC59, ETV7, ARL4D, ERC2, DHDH, ARC, RRP9, C19orf73, COL5A3, S100A4, ETV5, COPE, USH1G, FBXO31, KCTD11, ATP6V0C, DDIT3, PDLIM4, MICU1, ATG2A, LCMT1,
SMAD3, TSEN54, NUDT22, FLYWCH2, AAK1, PLEKHO2, UBL7, PAQR5, C20orf144, TTC7A, FOXO1, SPATC1L, NFKBIZ, MPLKIP, ID4, BBOF1, LRRC73, METTL23, SHISA7, CCNYL1, TXNL4A, NELL1, UBTD1, ACADSB, TCEAL7,
ALKBH5, ATP5F1B, ABAT, TMEM158, CSRNP1, SLC43A2, PTTG1IP, RPS15, SH2D3A, RSU1, FAM229B, POLR2H, ARMC7, HTR3A, FGFR1, SF3B6, OLIG2, TM4SF1, TUBA1A, DLL3, SELENOM, ACAP3, SLC35E4, PGF, MAP3K13,
NEDD4L, PRKD2, TJP3, SUPT5H, SLC35D4, BAMBI, ETFBKMT, STN1, GNAI2, ABHD17A, RPL15, CCDC134, BRINP1, PAEP, METRN, KLF5, PHETA1, NOCT, SSR4, DUSP2, IPO13, KIAA0513, MYO1E, CAMK2N2, ETV3,
ABCA3, ACSS2, PIGH, ARRDC1, WRAP53, ELF3, STAT1, LAMTOR2, CHTF18, DNAAF3, FAM187A, TPMT, TMC8, TRIB1, NPRL2, CCDC69, MRPL40, UFD1, ETNK2, ERRFI1, RPL26, PARS2, RPS19, ABCB1, SLC38A1,
TMEM92, RNF114, EXTL3, TOX2, RNASE7, TMEM160, GPX3, CDR2L, SNRNP25, CHST12, PROX1, RNF138, EGR4, CPEB4, RUVBL2, IZUMO4, A2M, PNKD, TMEM59L, USB1, SEC14L5, MLF1, AMDHD2, GAS2L1, MYADM,
VAT1, CDH15, STK17A, PSMB4, RPUSD1, BMERB1, CCDC51, SNAP29, HLA-E, SARAF, MAPKAPK3, FAM177A1, PSMD3, MBD3L2, CHMP2A, C2orf81, MED27, MCAT, CIAO1, CDKN3, PLCXD2, SERTAD2, GGA1, RACK1, NDUFV1,
EIF3C, TRIM27, ALAD, SYT7, COMMD6, KREMEN2, RNASE1, RRAGA, LEPROTL1, ANG, JUND, FAM43B, DACT3, ZFP41, PER1, MSX2, DPCD, PRKCA, ZNF41, NRBF2, ACOT1, PLAT, NDUFA8, RBCK1, HID1,
OPTN, C11orf96, PLEKHH3, SEC11C, MTURN, ZKSCAN5, KHK, MAP3K9, AGPAT1, APLP1, INO80B, MPV17L2, AMN1, UBXN1, DNAAF2, NDUFAF3, FAM8A1, PELO, STARD3, N4BP3, MPRIP, KIF20B, PSMB9, DRC2, PPP1R12C,
CYP2S1, CYB5R1, RUNDC3A, MIDN, COX5A, ING1, TMEM141, CDK5R2, CAV2, ANKRD54, UBD, ZNF277, CKS2, USP53, CCS, DBI, NR4A1, TSPAN33, ZFP36, JUP, RITA1, RTN2, CNN1, IL21R, SORBS1,
NAGK, KATNB1, TOR1AIP2, RNF31, TAF10, TMCC2, MAMSTR, CLIP3, JOSD1, TEX19, TMEM255B, ADCY9, STX1A, WBP2, BMP6, TSTD1, ALDOC, KIAA0040, ANKH, SH3PXD2A, AIF1L, SNCB, PDE4DIP, ADRB2, G0S2,
MGST3, CYTH3, NDUFA3, RIMKLA, FOSL2, PSMB1, PI4K2A, RAET1G, IGSF8, FLYWCH1, SLC1A4, RALY, RND3, ACHE

Decreased expression (953):
SERPINH1, CLPTM1L, TRIP6, AP1M2, HDGF, PCLO, TPM1, TYMS, KRT75, PDLIM1, TUBA1B, NNMT, DTYMK, LSM7, TUBB, CENPM, SMARCB1, FUCA2, KRT81, EDN2, SUMO2, CDK4, FSTL1, BIRC5, TRPM2,
SCARA3, TAGLN, HAPLN1, PSMB5, LOXL1, IRAK1, PHF19, TGFB1I1, TNNT2, GNAS, CRYAB, MFAP2, RAB34, PCBD1, ADI1, ALDH3B1, AXL, STMN1, RBM3, SYNPO, GSDMD, S100A2, TXNRD2, RBP1, PARVA,
DNPH1, FHL2, COL1A1, SPARC, ANAPC16, CTSC, PDLIM2, NUPR1, RHOBTB3, MAGED1, KCNMA1, UBTF, TFDP1, ANXA8L1, SIRPA, COMT, UNC13D, CKAP4, TIMCC, MRPS7, IDH3B, GPC1, EMP3, HSPB1, SDC1,
CMTM3, EIF4G2, MDK, KPNB1, COMMD7, TPGS2, RHNO1, NEK6, HRNR, DMKN, KRT80, COMMD4, RAB15, MCM3, TSPO, NCSTN, CHD3, DHRS4, PMF1-BGLAP, DNLZ, AMIGO2, C1orf198, CD151, PLEKHJ1, DHRS4L2,
SRI, MARVELD1, CAMK1, BABAM1, KEAP1, ANP32B, ILF3, YDJC, C22orf39, PLP2, CAPN2, GTF3C6, C12orf57, CCDC102A, TUBB6, KLK6, UFC1, MBOAT7, RCN1, CBX5, HNRNPC, TAX1BP3, PEF1, ARPC1B, RBX1,
STRA6, RNASEH1, TLE5, FIS1, SHMT2, NME4, CAPNS1, NDUFAF8, PSMC3, MTCH1, RAN, C1orf53, EVA1A, ADGRG1, MTHFD1L, WNT5B, SMG9, PGM1, MED24, UQCC2, PEA15, SUN3, COL16A1, ARHGEF40, TMEM97,
NUCKS1, MYBL2, TCF25, MCM5, PHGDH, RCCD1, ATN1, XRCC6, CSDE1, GNB1, KCNN4, CDK2AP1, CCDC80, SYDE1, KCTD15, LOXL4, CRTAP, MMP2, MTHFD2, TSEN15, SNX17, PKN1, CASP4, RAB43, GPATCH4,
CSE1L, HAX1, PXMP2, HDLBP, QPRT, AP2M1, PHPT1, NELFCD, SRMS, SLC12A7, HOMER3, IFITM3, C5orf46, FKBP9, HNRNPAB, EEF1A2, TNNT1, PARVB, CTDSPL, DDB2, DDX54, BEX3, SHISA5, PHLDB1, UBE2C,
PFN1, TP53I3, PPP1R14B, MAB21L4, EPS8L2, THY1, CNDP2, ERH, ERG28, SUV39H1, HIRIP3, CCDC9B, LRRC41, MOV10, ANXA10, PYCR1, SUPT16H, CCT3, BRK1, EPC1, SLC7A11, RAB32, MELK, PPIE, SERTAD4,
MTA3, TNNI3, PTPRA, HINT1, MMP24, NUDT8, RNF103-CHMP3, CALB2, REPIN1, CUEDC2, MMP14, JTB, TMSB4X, SNRPC, USP5, SNX5, CHCHD5, IPO4, CCNB2, NME1-NME2, NSD2, P3H3, HOXC11, EMC10, TLCD3A,
SPRYD4, ALDH16A1, MED16, C19orf33, CNPY3, BID, LTBP3, MISP, PACSIN3, APEX1, PHETA2, PDIA6, COL4A2, COPRS, HIGD2A, WDR13, ADD1, VOPP1, MCM6, RBM10, XBP1, ENO1, WNT6, RAB1B, MSANTD3,
PCSK7, MZT2A, RBM14-RBM4, HRCT1, RPN1, TRIM16, EWSR1, ASXL1, ZNF827, AEBP1, HNRNPD, PIGT, CKS1B, HSP90AB1, PNMA6A, SEPHS1, TPM4, ZXDB, CDT1, CC2D2A, NPM1, PDCD5, PCLAF, RBM39, HACL2,
PSMD8, PLK1, NASP, PTMA, ZWINT, DNAJB12, PFKL, RANBP1, SRSF3, L3MBTL2, SDC2, ANO2, DMAC2, ANXA3, DNAJC9, ING4, RCC1L, CENPN, TNIP2, ZNF580, GABARAP, VPS35L, MARCKSL1, SSRP1, CENPF,
TP53, ZDHHC4, ABHD4, DYSF, APOL1, MAGED2, CCND1, EIF2B5, TCP11L1, EIF6, PPP2R1A, JDP2, ARID1A, STOML2, TLN1, SYTL1, CCNB1, ARMC6, MCM7, C6orf15, TXNDC5, SERPINB6, PLK2, PEMT, LYPD1,
MCRS1, HDAC7, GPR176, TLR4, GSTZ1, TIMM13, ITPA, LGALS3BP, SACK1H, CDCA8, XRCC5, CENPX, MEPCE, PSORS1C1, NCOR2, OLFML3, MSI2, COX8A, TMED1, SLC5A6, POLR2C, PTPN18, MPDU1, FRMD6, LANCL2,
WDR18, DNAJC5, DNAJA1, SRSF2, TRIOBP, B4GALT2, ARFGAP2, NDUFS3, SSR2, SLC35A4, GPX1, PTP4A3, MYL2, PTBP1, ATP5PB, EDIL3, IFRD2, PDGFRB, POLA2, RAB8A, TOMM22, WDR6, CHURC1-FNTB, ST6GALNAC5, CHCHD1,
MRPS11, MTG1, URM1, TMX2, SMYD2, ZNF511, ECH1, ANAPC15, LYRM4, SMYD5, CD99, SZRD1, LRIG1, NDUFB2, RTF2, TSPAN4, ZNF428, MTLN, HNRNPDL, HCFC1, TMEM200C, BAX, MDFIC, SLC2A4RG, APOBEC3C,
NCF2, LAMTOR4, NCS1, FOXM1, MRPL49, PPP1R13L, C19orf12, HNRNPK, RNPEPL1, NEDD8, DEDD, CIAO2A, MAGED4B, KCNJ3, PSPH, CANX, SELENOH, NHP2, ARMC8, DIS3L, TACR1, GPX8, ID3, MRPS18B, DPYSL3,
SCRN1, CPNE2, MRPL9, MGAT4B, PRKRA, NDST1, PRR5L, FAM171A1, FRMD5, PLOD3, NQO1, PRPF8, GAS6, FAM219B, RNASE12, NTM, ARF5, DBN1, EDARADD, EI24, PLPP4, GINS2, SMIM10L1, KIRREL3, ERBB2,
DEK, PRMT2, FASN, C1orf122, CXCL14, HSPBP1, FTSJ3, NONO, FKBP3, BAG2, SPATS2L, DDX56, FPGS, SPINDOC, TRIM58, TMEM98, MRAS, TRIR, PCBP1, ITGAE, LINC02762, NPPB, SF3B3, NINJ1, CHRAC1,
CDCA3, RBM8A, TMEM222, U2AF2, MED12, MINDY4, SLC29A1, TPM2, MAPK12, PRNP, LSM4, C8orf82, PCNP, PPP1R8, LTAP1, BABAM2, IFITM2, ITGB5, NCAPH2, PXDN, FLRT2, ELAVL1, BORCS7, EMC1, BCAT1,
FAM20C, LSP1, ACOD1, TAF9, CDH13, AURKA, MAP3K20, MUC1, FADS2, GPNMB, SORBS3, PSMB8, SENP1, KCNIP3, SPC24, DCTN2, GTPBP6, GPC4, NDUFA10, COL8A1, VSTM1, ANXA1, RABL6, FAAP20, ZCCHC3,
ZNF358, MRPL12, BUB1B, SPEG, TNPO1, EMB, CTPS1, DNPEP, FUS, INPPL1, SCO2, HNRNPA2B1, MRPL15, TMEM214, CLNS1A, ANP32A, SLC6A9, TMED4, ACAA2, MMAB, SMPDL3B, UNG, RPS27L, TSR3, AK5,
SMARCD1, FIBCD1, RBM5, ARID1B, NAP1L1, PKN2, CMBL, MOB3B, KIF4A, PPM1M, PSMA1, PMEPA1, MAF1, DPEP3, FOXS1, PTGFRN, STEAP3, HSPA8, P3H4, CCT6A, MRPL30, DNMT1, SEC11A, COQ9, NT5C,
MICOS10, SF3A1, MAPK1IP1L, TEAD2, UHRF1, NOL9, SRP72, NDUFA9, MZT2B, ADM5, MCUB, AVEN, ATPAF1, TRIM28, PDGFC, RPL22L1, FGF1, TP73, PTPN9, CZIB, FAM111A, TMEM268, KIF18B, BLMH, SIPA1L1,
PON2, CCT5, TARBP2, PTOV1, FJX1, PFN2, MANBAL, CCNG1, BOD1, RNF7, POLE4, UBE2E3, CNRIP1, FEN1, POTEF, PHF5A, SAP30BP, UBE2Z, CUL4A, CTBP1, URGCP-MRPS24, ZFPL1, TIMM50, TLK2, TGFBI,
MICALL1, TOE1, SCD, NUP62, ASPSCR1, PDLIM7, ATIC, COMMD1, MSL3, TYW3, ARHGEF17, LAMA5, KCTD14, PDIA3, TAF6, LARP6, MSRA, SEPTIN11, NF2, BOK, TMPRSS4, TMEM18, CSTB, GSTM4, SLC39A1,
SMIM44, TRIP13, PRRC2B, CTSZ, RFLNB, KTN1, PSMB6, CYFIP1, ARL2, ARHGAP31, EPB41L3, F12, FXYD6-FXYD2, RBMS3, FKBP10, MTHFD1, ACTR3, P4HTM, RNPEP, SFXN5, CENPH, TACC3, UTP20, PLCB2, DNAJC11,
MTMR2, TRO, MYL9, HNRNPUL1, PDE10A, TOR1A, MRPS16, POMT1, ADAR, ATP5MF, FDX2, DHRS11, TMED9, UBAC1, TRMU, C8orf33, TREX1, DMAC1, MORF4L1, SET, PIAS3, TMEM45A, TSPAN6, SUGCT, DUT,
DDX42, RPLP0, HPS4, SERF1A, CCNI, SPCS2, UBE2E1, UXT, LIMK2, PTRHD1, SNAPC5, RASL10B, YAP1, TIMELESS, ENSA, QKI, GUCD1, EPDR1, UCK2, TRA2A, TMEM223, STARD8, MRPS15, EIF2AK2, CBX3,
CNTNAP1, TMEM123, SNRPE, FBXO9, MFAP5, LMAN2, TACO1, ZMYM3, TENM3, PLS3, FZD2, LSM5, ZC3H7B, CEBPD, LUC7L, MDFI, MAN2A1, PNN, MAGEA8, NFYC, HCFC1R1, HMG20A, TWIST2, SELENON, NADK,
PAGE2B, MTO1, AKT2, MAEA, FAAP24, MRPL58, SMG5, CUL7, ANAPC7, PTPRM, SSU72, UBAP2L, SPAG5, POLDIP2, POMZP3, DYNLL1, ERP29, ABCF2, ACKR3, AURKAIP1, CTDNEP1, TMA7, CCDC50, JPT2, NFKB1,
MYO19, ADAMTS12, PDCD2, OXCT1, NCKAP1, MLST8, ZBED1, FLII, PSMC5, CIZ1, CFH, SNRNP70, BUD13, TMED10, SMARCA4, SLC35B1, HSPD1, ZPR1, TUBGCP5, CUTA, PIGW, MRFAP1, SDR39U1, WDR77, ECSIT,
IL7R, UCP2, PHYKPL, ANKRD44, CAPZA1, KIF20A, COL5A1, TNRC18, TXN2, CDKAL1, CDK1, PPCS, SPG21, C1orf216, ITGB3BP, DERL1, ATP5MC1, LPP, BMPR2, PKMYT1, AAR2, ANLN, SETMAR, NDUFS2, P4HA2,
TSR2, NDUFS6, DDX3X, PYURF, NAA60, NPRL3, HNRNPA3, CCDC62, CDC42EP1, MID1IP1, NAE1, EMG1, ARF3, MAP4K4, CSDC2, ALPL, SPATS2, DCTD, CTPS2, GP6, WDR33, HEXA, UBE2L3, PKP4, MTFP1,
C15orf40, PPIH, RAD23A, ATF6, GPR39, CCNL2, S100A10, AP2B1, ATF4, YWHAQ, STK25, SPTBN2, GSTK1, NEIL2, DPP7, NUDT16L1, FOXF2, DLGAP5, ACTN1, MRPS27, COL4A1, USP22, CALD1, KRTCAP2, SDF4,
ARPC4-TTLL3, IMMT, FBLIM1, USF2, HSPE1, NT5DC2, TAPBP, YWHAZ, RANGRF, TNS3, RRP36, SOS1, POLR1A, CUEDC1, ITGB4, KIFC1, CISD2, HYLS1, TMPO, YBX3, FST, ITGA3, NPLOC4, RRM1, UQCR10,
ALG8, SDHAF2, PCBP4, UNKL, CENPV, DUS3L, LIMS2, TUBA1C, RBBP8, CCDC22, TUBGCP3, S100PBP, LY6K, VPS72, DHX37, BMP1, COPS6, PLXNB1, POFUT1, SRP14, HNRNPH3, PBK, AASS, GPR87, MCCC2,
POLE3, GID8, MDM2

Link: https://pubchem.ncbi.nlm.nih.gov/compound/10333842
